# CPC006 HCC515 24H-parthenolide-10.0

Organism: Homo sapiens
Source: Enrichr library LINCS L1000 Chem Pert
Set type: genes differentially expressed after treatment with a drug or compound
Resource: https://clue.io/

Up-regulated or higher (11):
ETV2, FER, HTR5A, PLCB3, PMAIP1, PMM2, PTK2B, XK, ZNF839, ZNRF4, ZRSR2

Down-regulated or lower (9):
- BCL7A (BAF chromatin remodeling complex subunit BCL7A)
- CDK9 (cyclin dependent kinase 9)
- ETF1 (eukaryotic translation termination factor 1)
- HUS1 (HUS1 checkpoint clamp component)
- IKBKB (inhibitor of nuclear factor kappa B kinase subunit beta)
- NTRK2 (neurotrophic receptor tyrosine kinase 2)
- PKLR (pyruvate kinase L/R)
- STX4 (syntaxin 4)
- TNFRSF21 (TNF receptor superfamily member 21)
